Organism: Homo sapiens
Source: Harmonizome dataset LINCS L1000 CMAP Signatures of Differentially Expressed Genes for Small Molecules
Set type: small molecule perturbation
Association: gene-small molecule associations by differential expression of gene following small molecule perturbation
Measurement: gene expression by L1000 assay

Increased expression (48):
- 1060P11.3
- AARS1 (alanyl-tRNA synthetase 1)
- ABCC5 (ATP binding cassette subfamily C member 5)
- ACKR3 (atypical chemokine receptor 3)
- AQP3 (aquaporin 3 (Gill blood group))
- ARHGEF2 (Rho/Rac guanine nucleotide exchange factor 2)
- ASNS (asparagine synthetase (glutamine-hydrolyzing))
- ATF4 (activating transcription factor 4)
- BCL6 (BCL6 transcription repressor)
- CBS (cystathionine beta-synthase)
- CDKN1A (cyclin dependent kinase inhibitor 1A)
- COBL (cordon-bleu WH2 repeat protein)
- DDIT4 (DNA damage inducible transcript 4)
- DNAJC12 (DnaJ heat shock protein family (Hsp40) member C12)
- EGR1 (early growth response 1)
- EIF4EBP1 (eukaryotic translation initiation factor 4E binding protein 1)
- GARS1 (glycyl-tRNA synthetase 1)
- GSDME (gasdermin E)
- INHBA (inhibin subunit beta A)
- MT1E (metallothionein 1E)
- MT1F (metallothionein 1F)
- MT1G (metallothionein 1G)
- MT1H (metallothionein 1H)
- MT1M (metallothionein 1M)
- MT1X (metallothionein 1X)
- MTHFD2 (methylenetetrahydrofolate dehydrogenase (NADP+ dependent) 2, methenyltetrahydrofolate cyclohydrolase)
- NQO1 (NAD(P)H quinone dehydrogenase 1)
- PAN2 (poly(A) specific ribonuclease subunit PAN2)
- PCK2 (phosphoenolpyruvate carboxykinase 2, mitochondrial)
- PHGDH (phosphoglycerate dehydrogenase)
- POLD4 (DNA polymerase delta 4, accessory subunit)
- RCAN1 (regulator of calcineurin 1)
- SERPINA3 (serpin family A member 3)
- SERPINB1 (serpin family B member 1)
- SERPINB3 (serpin family B member 3)
- SERPINB4 (serpin family B member 4)
- SERPINE1 (serpin family E member 1)
- SHMT2 (serine hydroxymethyltransferase 2)
- SLC7A11 (solute carrier family 7 member 11)
- SNHG32 (small nucleolar RNA host gene 32)
- SPOCK1 (SPARC (osteonectin), cwcv and kazal like domains proteoglycan 1)
- STC2 (stanniocalcin 2)
- THBD (thrombomodulin)
- TNFSF10 (TNF superfamily member 10)
- TRIB3 (tribbles pseudokinase 3)
- TXNDC9 (thioredoxin domain containing 9)
- UPK1B (uroplakin 1B)
- ZBTB35 (zinc finger and BTB domain containing 35)

Decreased expression (28):
AZGP1 CCN3 CD200 CNN3 DIPK1A DMD GJA1 HMGCS1 HSPA1A IFI27 IGFBP2 LGALS3BP LPAR6 MXRA7 OLFM4 OSBPL10 PDGFC PDGFD PEG10 POSTN RGCC RGS1 SEMA3C SPRY1 TFRC
ZNF395 ZNF586 ZSCAN18

Gene list: BRD-K52850071_-666_HEPG2_6.0_h_10.0_um
